Organism: Homo sapiens
Source: Enrichr library LINCS L1000 Chem Pert
Set type: genes differentially expressed after treatment with a drug or compound
Resource: https://clue.io/

Up-regulated or higher (92):
GAS6, GALC, KIZ, TP53I3, PELI1, BTG1, SCGB2A1, FAS, TUFT1, DYRK3, INPP1, KRT14, TFAP2A, CCN5, H2BC5, NMRK1, HSPB8, NR4A3, SESN1, ZMAT3, KIAA0753, ATF3, SCGB2A2, DDB2, ACBD3,
ZNF91, NGRN, NEAT1, TWIST1, SAMSN1, TNFRSF10B, AVPI1, IER5, PTGS1, DDIT3, ZNF423, EGR1, EFNA1, FTH1, PTP4A1, WFDC1, CBLB, ALDH6A1, ROBO1, RIOK3, GNAI1, CES2, SCGB1D2, LAMA3, PHLDA3,
FHL2, RND3, TENT5A, SCN3A, GADD45B, ASS1, NR4A2, UFM1, TRIM22, FEZ1, SLC30A1, RELB, DNAJB2, CDKN1A, CDC42BPA, S100A8, IFI6, TXNIP, GADD45A, MTSS1, RAB31, ANGPTL2, LMO3, PRUNE2, BTG2,
FDXR, PCDH9, H2AC6, CEBPB, MME, PTN, RUNX1T1, ACKR3, ZNF331, RPS27L, HMOX1, C6orf62, NR4A1, NCF2, HMGCS1, NOTCH1, RAC2

Down-regulated or lower (87):
- ACOT7 (acyl-CoA thioesterase 7)
- AFP (alpha fetoprotein)
- ALDH1A1 (aldehyde dehydrogenase 1 family member A1)
- ALDH1A3 (aldehyde dehydrogenase 1 family member A3)
- AMD1 (adenosylmethionine decarboxylase 1)
- APLP2 (amyloid beta precursor like protein 2)
- ARHGDIB (Rho GDP dissociation inhibitor beta)
- ATP6V1D (ATPase H+ transporting V1 subunit D)
- BIRC5 (baculoviral IAP repeat containing 5)
- CAV2 (caveolin 2)
- CCNA2 (cyclin A2)
- CDC25A (cell division cycle 25A)
- CDC45 (cell division cycle 45)
- CDC6 (cell division cycle 6)
- CDCA3 (cell division cycle associated 3)
- CDH2 (cadherin 2)
- CHEK2 (checkpoint kinase 2)
- CLDN4 (claudin 4)
- COL1A2 (collagen type I alpha 2 chain)
- COL4A2 (collagen type IV alpha 2 chain)
- COL6A1 (collagen type VI alpha 1 chain)
- DCK (deoxycytidine kinase)
- DKK1 (dickkopf Wnt signaling pathway inhibitor 1)
- DLGAP5 (DLG associated protein 5)
- DPYSL3 (dihydropyrimidinase like 3)
- DUSP6 (dual specificity phosphatase 6)
- EFHD2 (EF-hand domain family member D2)
- F2RL1 (F2R like trypsin receptor 1)
- FABP5 (fatty acid binding protein 5)
- FABP7 (fatty acid binding protein 7)
- FAM3C (FAM3 metabolism regulating signaling molecule C)
- FHL1 (four and a half LIM domains 1)
- FOXM1 (forkhead box M1)
- FSTL1 (follistatin like 1)
- GINS2 (GINS complex subunit 2)
- GLIPR1 (GLI pathogenesis related 1)
- GNAS (GNAS complex locus)
- H2AX (H2A.X variant histone)
- HMGA2 (high mobility group AT-hook 2)
- HNMT (histamine N-methyltransferase)
- HOPX (HOP homeobox)
- HSD17B11 (hydroxysteroid 17-beta dehydrogenase 11)
- JADE2 (jade family PHD finger 2)
- KCTD12 (potassium channel tetramerization domain containing 12)
- KRT18 (keratin 18)
- KRT8 (keratin 8)
- LAMB1 (laminin subunit beta 1)
- LMNB1 (lamin B1)
- LOX (lysyl oxidase)
- MCM10 (minichromosome maintenance 10 replication initiation factor)
- MCM5 (minichromosome maintenance complex component 5)
- MELK (maternal embryonic leucine zipper kinase)
- MEX3D (mex-3 RNA binding family member D)
- MGP (matrix Gla protein)
- MKI67 (marker of proliferation Ki-67)
- MYBL2 (MYB proto-oncogene like 2)
- NES (nestin)
- NHERF1 (NHERF family PDZ scaffold protein 1)
- PBK (PDZ binding kinase)
- PEBP1 (phosphatidylethanolamine binding protein 1)
- PLAT (plasminogen activator, tissue type)
- PLK1 (polo like kinase 1)
- PLOD2 (procollagen-lysine,2-oxoglutarate 5-dioxygenase 2)
- POLE2 (DNA polymerase epsilon 2, accessory subunit)
- PRDX1 (peroxiredoxin 1)
- PRSS23 (serine protease 23)
- PSPH (phosphoserine phosphatase)
- RGS4 (regulator of G protein signaling 4)
- RRM2 (ribonucleotide reductase regulatory subunit M2)
- S100A10 (S100 calcium binding protein A10)
- SERPINE2 (serpin family E member 2)
- SLC37A4 (solute carrier family 37 member 4)
- SMAD3 (SMAD family member 3)
- SORL1 (sortilin related receptor 1)
- SPARC (secreted protein acidic and cysteine rich)
- SPOCK1 (SPARC (osteonectin), cwcv and kazal like domains proteoglycan 1)
- STMN1 (stathmin 1)
- TGFBI (transforming growth factor beta induced)
- TGFBR2 (transforming growth factor beta receptor 2)
- TGM2 (transglutaminase 2)
- TIAM1 (TIAM Rac1 associated GEF 1)
- TM4SF1 (transmembrane 4 L six family member 1)
- TPX2 (TPX2 microtubule nucleation factor)
- TRIP13 (thyroid hormone receptor interactor 13)
- TUBB (tubulin beta class I)
- UBE2S (ubiquitin conjugating enzyme E2 S)
- WWTR1 (WW domain containing transcription regulator 1)

Set: LJP005 A375 24H-PF-477736-10
